Gene list: Necrosulfonamide
Species: Homo sapiens
Database: Enrichr library LINCS L1000 Chem Pert Consensus Sigs
Set type: genes differentially expressed after treatment with a drug or compound
Resource: https://maayanlab.cloud/sigcom-lincs/#/Download

Up-regulated or higher (244):
ABCC3, ACKR4, ADGRG2, AKR1B10, AKR1C1, AKR1C2, AKR1C3, ALDH1A2, ALDH3A1, ALOX5, ARG2, ARNT2, ASNS, ATF4, ATP6V1B2, BAG3, BCL3, BEX1, C1QA, C1S, C2CD5, CALML3, CALML5, CCDC28A, CD40,
CD55, CDC25B, CDC42EP4, CEACAM5, CEACAM6, CFD, CHAC1, CHGB, CHST2, CKAP4, CLTA, CLTC, CMAS, CNOT1, COL16A1, COL4A5, COL4A6, COL6A2, CTSE, CTSK, CX3CL1, CYB5R2, DCLK1, DCN, DCUN1D1,
DENND1B, DEPP1, DNAJA1, DNAJC12, DUSP5, EFS, EIF1AY, EIF2AK1, EIF5, ELOVL4, ENPP2, ETNK1, FBLN1, FGFR2, FGG, FOXA1, FOXF2, FRZB, G6PD, GABRE, GABRP, GCLC, GCLM, GCNT3, GDI2,
GLRX3, GNAS, GNE, GPKOW, GPNMB, GPX2, GSR, GULP1, HBP1, HDGF, HK2, HMOX1, HOPX, HPGD, HSP90AB1, HSPA1A, HSPA4, HSPA4L, HSPA8, HSPH1, ID1, IDH3A, IFI16, IFRD1, IL1R2,
IMPA2, ISG20, JADE3, JAK2, JCHAIN, KDM5D, KEAP1, KRT13, KRT15, KYNU, LAMB3, LTB, LUM, LY6D, LYPD3, MAGEA12, MAGEA3, MAGEA6, MAGED1, MANSC1, MARF1, MARK1, MCM5, MDK, MEST,
MLLT11, MMP7, MOCOS, MSMB, MTUS1, MUC5B, MYBPC1, MYO10, NAMPT, NARF, NBEA, NCOR1, NDNF, NFATC3, NIPBL, NR0B1, NSMCE4A, PAX5, PBX1, PCSK1, PCSK5, PGD, PIK3CA, PIR, PKP1,
PLA2G4A, PLBD1, PLCB1, PLCXD1, PLEKHA5, PLEKHM1, PLXNB2, PMF1, PMM2, POLR3E, POU2AF1, PPFIBP2, PPL, PPM1A, PPOX, PQBP1, PRKCA, PSD3, PSMA1, PSMD11, PSMD7, PTGIS, PTPN13, RAB13, RBM38,
RIN2, RNF19B, ROBO1, RPAP3, RPS4Y1, RTCB, S100A7, S100A8, S100P, SCGB1A1, SELENBP1, SERPINB4, SF3A1, SLC27A3, SLC38A2, SLC7A11, SMAD1, SNX13, SNX7, SOS1, SPIB, SPINK5, SPON2, SPP1, SQSTM1,
SRC, SSPN, STAT6, STIP1, STX1A, TACC2, TBL1XR1, TBX3, TCEAL2, TCIM, TENT4A, TESK1, TFAP2A, TGM2, TIMM17B, TM4SF1, TMC5, TMEM135, TNFAIP2, TNFRSF1A, TP63, TRIB3, TRIM16, TRIM2, TRIM29,
TSPAN8, TUSC3, TXNRD1, TYMP, UBA6, UBAP2L, USP18, VCP, WDR13, WDR26, WDR45, WNK1, WNT5A, XPO7, YBX3, YOD1, ZBTB35, ZNF532, ZNF750

Down-regulated or lower (246):
BTK PRR7 HMGCS2 ADRB2 AP1S2 GMFG TKTL1 MAL MT1X PLSCR4 TNIK ANXA3 GALNT1 LRCH4 TSPAN4 PSMB8 MRPL23 HLTF FAM107A LAGE3 TENT5A IGFBP2 ERAP2 RNASET2 METRN
MSRB2 MICA MT1F NPC2 AREG NUP210 CCN1 RPA3 SLC25A4 NR2F2 MRPS16 ICMT KLF2 HOMER3 ASPA TECR GPR137B SPCS3 RRAGD RHOBTB3 ENY2 TXNL4A TNC CST3 ARHGAP29
FAM162A EIF5A ISG15 MYCN ZBTB18 FHIT SACS PHACTR1 SLC46A3 KLK10 CLTB LSR POLR2L TM7SF2 FBXL12 DDAH1 STARD13 THBS1 PSMB9 FKBP5 PLPBP SCD5 LRRC17 BST2 SH3YL1
DPM3 PDK4 SLC4A4 TAGLN RGS4 CA12 TFF3 GLIPR1 UGCG PTGER4 CLEC11A GPX1 TTYH1 MICB NAB1 TSPAN31 KIF5C ZNF264 GATM TMT1A SORT1 ZNHIT1 ACSM5 PXMP2 F2R
ZMAT3 NDUFA3 ENC1 AHR NDUFB1 TSC22D2 APMAP IER3 PCDH9 RUVBL2 KRT23 MYBL1 P4HA1 GNG7 MOAP1 PODXL SFRP1 MT1E ESR1 CXCL12 EDN1 UBE2G2 CELF2 AOX1 SORBS1
FOSB DYRK4 COL11A1 THY1 PHLDA1 ZNF274 PSTPIP2 SSR4 CTSV ERLIN2 MT1HL1 GLDC SSR3 EREG SATB2 ITPRID2 PIK3R1 TMEM9B SFRP4 FUCA1 CRYAB SCGB2A2 MAMLD1 NPR3 ARHGDIB
AAMDC KANK1 SLC26A2 RGS10 DEFA4 CTSG NID2 CLDN7 FAM216A CHPF NDUFAF3 PLK2 ALDH1A3 IGFBP5 ABAT NPIPB3 ARHGAP15 SCGB2A1 IFITM3 NME5 CSRP1 FERMT2 LHFPL6 IQGAP2 PLP1
FST SERPINE2 CDH6 CYFIP2 RRS1 CDH2 TNFRSF12A ADAMTS1 GNAO1 QDPR NRN1 GPX3 NT5E MEIS1 MT1H ALDH6A1 EGR1 PFKL AK4 SERPINB2 LMO4 ADD3 RETSAT CYP1A1 SEC11A
IFITM1 AKAP12 BRD2 FOXC1 CAPN3 F3 LGMN SELL TFF1 GAMT CYBA EVI2A ATP6V0E2 IFITM2 TIMM22 PJA2 OXA1L ALCAM ANXA6 ASRGL1 OGDHL AGT SLC39A6 TOMM34 IFI6
APOC2 ZBED2 DHFR MRPL33 PLOD2 FOS GUK1 PPFIA4 DCXR BIRC5 AMOTL2 FLNA EFNB2 RPL36 EGR3 SPON1 RCAN1 ZNF91 COL4A1 CCND3 CPVL
